Organism: Homo sapiens
Source: Harmonizome dataset CMAP Signatures of Differentially Expressed Genes for Small Molecules
Set type: small molecule perturbation
Association: gene-small molecule associations by differential expression of gene following small molecule perturbation
Measurement: gene expression by microarray

Increased expression (96):
- ACADS (acyl-CoA dehydrogenase short chain)
- ADAM22 (ADAM metallopeptidase domain 22)
- ADARB1 (adenosine deaminase RNA specific B1)
- ADCY1 (adenylate cyclase 1)
- AGFG2 (ArfGAP with FG repeats 2)
- AHCYL1 (adenosylhomocysteinase like 1)
- ALKBH4 (alkB homolog 4, lysine demethylase)
- ALOX12P2 (arachidonate 12-lipoxygenase pseudogene 2)
- AQP6 (aquaporin 6)
- ARHGAP24 (Rho GTPase activating protein 24)
- B3GAT3 (beta-1,3-glucuronyltransferase 3)
- BBOF1 (basal body orientation factor 1)
- BCL2 (BCL2 apoptosis regulator)
- BLK (BLK proto-oncogene, Src family tyrosine kinase)
- BRAF (B-Raf proto-oncogene, serine/threonine kinase)
- CACNA1I (calcium voltage-gated channel subunit alpha1 I)
- CAMKV (CaM kinase like vesicle associated)
- CCNT2 (cyclin T2)
- CEACAM6 (CEA cell adhesion molecule 6)
- CEBPE (CCAAT enhancer binding protein epsilon)
- CILP (cartilage intermediate layer protein)
- COX5B (cytochrome c oxidase subunit 5B)
- CPB1 (carboxypeptidase B1)
- CRMP1 (collapsin response mediator protein 1)
- CTSO (cathepsin O)
- CUL4B (cullin 4B)
- CYB561 (cytochrome b561)
- DELE1 (DAP3 binding cell death enhancer 1)
- DGCR8 (DGCR8 microprocessor complex subunit)
- DNAAF2 (dynein axonemal assembly factor 2)
- DUSP9 (dual specificity phosphatase 9)
- ELMO2 (engulfment and cell motility 2)
- ENOX2 (ecto-NOX disulfide-thiol exchanger 2)
- EPS8L3 (EPS8 signaling adaptor L3)
- GEMIN7 (gem nuclear organelle associated protein 7)
- GHRHR (growth hormone releasing hormone receptor)
- GLB1L (galactosidase beta 1 like)
- GON4L (gon-4 like)
- GPLD1 (glycosylphosphatidylinositol specific phospholipase D1)
- GPR176 (G protein-coupled receptor 176)
- GRIN1 (glutamate ionotropic receptor NMDA type subunit 1)
- GSK3A (glycogen synthase kinase 3 alpha)
- GYPC (glycophorin C (Gerbich blood group))
- HGF (hepatocyte growth factor)
- HHIPL2 (HHIP like 2)
- HOMER3 (homer scaffold protein 3)
- HOXD1 (homeobox D1)
- IL1RN (interleukin 1 receptor antagonist)
- ING4 (inhibitor of growth family member 4)
- KIR2DL5A (killer cell immunoglobulin like receptor, two Ig domains and long cytoplasmic tail 5A)
- KMT2A (lysine methyltransferase 2A)
- LY6G6D (lymphocyte antigen 6 family member G6D)
- LZTS1 (leucine zipper tumor suppressor 1)
- MADCAM1 (mucosal vascular addressin cell adhesion molecule 1)
- MAP3K20 (mitogen-activated protein kinase kinase kinase 20)
- MBNL2 (muscleblind like splicing regulator 2)
- MIPEP (mitochondrial intermediate peptidase)
- MST1 (macrophage stimulating 1)
- MTARC2 (mitochondrial amidoxime reducing component 2)
- NFATC1 (nuclear factor of activated T cells 1)
- NHEJ1 (non-homologous end joining factor 1)
- NMT1 (N-myristoyltransferase 1)
- NTRK3 (neurotrophic receptor tyrosine kinase 3)
- NUP98 (nucleoporin 98 and 96 precursor)
- ODAD2 (outer dynein arm docking complex subunit 2)
- ORC1 (origin recognition complex subunit 1)
- PARG (poly(ADP-ribose) glycohydrolase)
- PAX8 (paired box 8)
- PDCD4 (programmed cell death 4)
- PLA2G2A (phospholipase A2 group IIA)
- PTCRA (pre T cell antigen receptor alpha)
- RALB (RAS like proto-oncogene B)
- RIC3 (RIC3 acetylcholine receptor chaperone)
- RNASE1 (ribonuclease A family member 1, pancreatic)
- S100A1 (S100 calcium binding protein A1)
- SASH1 (SAM and SH3 domain containing 1)
- SEMA6A (semaphorin 6A)
- SFTPC (surfactant protein C)
- SGSM3 (small G protein signaling modulator 3)
- SHPK (sedoheptulokinase)
- SLC10A1 (solute carrier family 10 member 1)
- SLC2A5 (solute carrier family 2 member 5)
- SMYD5 (SMYD family member 5)
- SPART (spartin)
- SYT12 (synaptotagmin 12)
- TBC1D4 (TBC1 domain family member 4)
- TCF7 (transcription factor 7)
- TNPO2 (transportin 2)
- TRAM2 (translocation associated membrane protein 2)
- TSC22D2 (TSC22 domain family member 2)
- VPS39 (VPS39 subunit of HOPS complex)
- WDR5B (WD repeat domain 5B)
- WIPF1 (WAS/WASL interacting protein family member 1)
- ZMYM2 (zinc finger MYM-type containing 2)
- ZNF576 (zinc finger protein 576)
- ZNF609 (zinc finger protein 609)

Decreased expression (99):
RNF141, AXIN1, CCNJL, RNF39, SMPD2, ZXDC, GRIP2, CMAS, ZNF652, IFIT2, SLC20A2, NKAIN1, LHB, FUZ, FRMD1, SLC6A3, PLCD1, HDAC7, KLHL26, MTARC1, NKX2-5, CCNP, DYRK3, WNT10B, ATF7IP2,
NUP42, YJU2, CDT1, CD82, MON1B, CCDC25, EIF2AK2, LOC100286895, S1PR4, FBXL15, KCNN1, DGCR5, SULT4A1, COBL, BCL2L14, PLXNB3, PRRG3, LMTK1, CORO7, SOX21, FKBP6, TGM5, STAB2, C19orf73, ERCC2,
ZNHIT2, SUZ12P1, TMPRSS5, SLC25A28, GCKR, CLPB, USB1, GP6, SYNPO, TET3, SLCO2A1, FGGY, NMNAT2, SLC17A4, CYP26A1, PROZ, PCSK7, HBD, TRAC, PDZD7, MTERF4, GLS2, CLBA1, TOP6BL, TMEM242,
SLC9A8, CCDC28A, CNTN1, DNAJC3, PLEKHO1, PIPOX, BBC3, SNAPC2, RND1, IL15RA, REM1, HHLA1, ZNF248, ADAM9, BRS3, WDR13, RAB3A, CES3, CASP3, EPX, PAN2, GRK1, CTNNBIP1, FGF16

Set: rofecoxib-205
